# CRCGN015_MCF10A.WT.HP_24H:J14

Organism: Homo sapiens
Source: Harmonizome dataset Carcinogenome Chemical Perturbation Carcinogenicity Signatures
Set type: small molecule perturbation
Association: gene-small molecule perturbation associations by differential expression of gene following small molecule perturbation
Measurement: gene expression by L1000 assay

n-nitrosodiethylamine 33.43 um perturbation at 24 h in MCF10A.WT.HP (Carcinogenome)

Increased expression (11):
- CARMIL1 (capping protein regulator and myosin 1 linker 1)
- SPAG4 (sperm associated antigen 4)
- E2F2 (E2F transcription factor 2)
- SLC37A4 (solute carrier family 37 member 4)
- STIMATE (STIM activating enhancer)
- NOL3 (nucleolar protein 3)
- FGFR4 (fibroblast growth factor receptor 4)
- SIRT3 (sirtuin 3)
- CCL2 (C-C motif chemokine ligand 2)
- MELK (maternal embryonic leucine zipper kinase)
- TYW1 (tRNA-yW synthesizing protein 1 homolog)

Decreased expression (7):
SCYL3, TXNDC9, HOXA5, DNAJA3, PSMG1, FBXO21, PPP2R3C
